# BRD-K79090631_CGP-60474_HEPG2_24_h_0.12_um

Organism: Homo sapiens
Source: Harmonizome dataset LINCS L1000 CMAP Signatures of Differentially Expressed Genes for Small Molecules
Set type: small molecule perturbation
Association: gene-small molecule associations by differential expression of gene following small molecule perturbation
Measurement: gene expression by L1000 assay

Increased expression (250):
ID1, 1060P11.3, WDR7, EGFL6, ITPR1, TRBC1, LDHB, EGR2, MAFB, ABHD4, H1-2, C1orf56, PTP4A2, PAX6, DUSP4, HSP90B1, PHLDA2, GSTP1, METRN, CPVL, FABP4, FCGR1BP, WNT5A, EGR1, TWF1,
TUSC3, POSTN, UBE2N, IFITM1, MLF1, CFI, CREG1, NIBAN1, SCPEP1, PHLDA1, LGALS3BP, ABHD14A, DRAP1, STC1, NUPR1, HEY1, TXNL4B, CXCL9, SESN1, MICAL2, UCHL1, LAMP2, ALDH1A3, MLLT11, GOLGA8A,
CTSZ, SERPINB5, GPNMB, KCTD12, DOCK9, HERPUD1, DUSP7, SLC12A8, FOSL1, PER2, CDC42, ANXA1, SAMHD1, FCER1G, DMD, GBP1, SDC2, HOMER1, DYRK2, DEFB1, CDKN1A, PRKACB, MAN2B2, TNFSF10, IL2RB,
DLX2, GLUL, SCARB2, RUFY3, BACE1, ANOS1, GM2A, PLBD1, IFT25, RRAGD, CXCL8, DUSP14, SLC1A3, SCAF11, LAMC2, CRTAP, HLA-DQA1, HSPB8, SERPINA1, BHLHE41, IER5, PBX3, OGFOD3, SLC39A8, SKAP2,
ANK3, PSTPIP2, FKBP11, GCLC, IDS, SHC1, GUSB, GADD45A, ZNF91, STAT1, PHKA1, CHIC2, GSTM3, SLC7A8, ISYNA1, PROS1, BMP2, MMP19, CSRP2, HMOX1, SSX1, TCTN1, SH3YL1, NEB, GNS,
PDLIM5, CDV3, CCR7, MMP9, PEG3, NAP1L2, CLEC2B, RALGDS, GRN, E2F2, FOLR1, KDM4B, TSPAN31, ZMAT3, AGL, F8, MPPED2, ADA2, SERPINE1, WFDC2, SH3BGRL3, KRT17, TM2D1, SPARCL1, LTBP1,
ITM2A, FAM107A, LAPTM4B, TMPRSS3, WEE1, ANKRD11, ZBTB43, APOBEC3G, TCTA, MED13L, DUSP10, IFI30, IFRD2, BAG2, SPON1, TMSB15A, KCNMA1, MEIS1, PTX3, ADCY1, AP3D1, RCAN1, CLDN4, IL2RG, EPCAM,
RELB, P4HTM, ELANE, ADD3, SORD, ARL4C, HNRNPL, HERC5, TTC3, SCD5, LEF1, COL3A1, GAA, FUCA1, MYOF, CCND2, NEBL, CDKN1C, TMEM106C, PRSS21, TWIST1, CDC50B, HSPA6, PLAAT4, SERTAD2,
TNC, ID4, OAS2, POLR2L, ZW10, TPMT, IFI16, NBPF10, HLA-DQB1, MAP7, MAN2B1, TMT1A, SMA4, SUSD4, ECM1, SFRP4, WT1, GPRC5B, ENC1, SNAI2, BCL2, ELMO1, ARHGEF3, G0S2, PDGFC,
INPP1, GSDME, IL6ST, CXCL13, S100A2, ITGB4, PLS3, RSRC2, OAS1, KCNJ16, ADO, CD52, HBEGF, COL15A1, CCT2, TMBIM6, IFI44L, PALLD, GMFG, IFI44, ISG15, COL2A1, SOX9, EMP1, PEA15

Decreased expression (237):
ADGRG2, ADGRG6, ADH1C, AFP, AGFG1, AHNAK2, AKR1B10, AKR1C1, AKT1, ALCAM, AOPEP, APOA2, APOD, ARG1, ASS1, ATP1B1, ATP2A3, AURKA, BAD, BCL6, BNIP3L, BZW2, C1QA, C3, CASP7,
CCL20, CCNA2, CCNB1, CCNB2, CCND1, CD200, CD24, CD74, CDC20, CDC25B, CDH19, CDK1, CEACAM1, CEACAM5, CEACAM6, CEBPA, CHEK2, CHGB, CHORDC1, CIT, CKS2, CLDND1, CLIC4, CLPX, CLTC,
CMAHP, CNOT7, COL5A1, CPA3, CPB2, CPOX, CRLF1, CXCL12, CXCL14, DCK, DDX39A, DDX3Y, DLGAP5, DLK1, DNAJA1, DNAJB1, DNMT3A, DPT, DPYSL2, DSTN, EBP, EFNA1, EIF1AY, EIF5, ELF5,
ELP1, ENO1, EPHA3, ERBB2, FADS1, FBL, FGA, FGB, FGG, FMO5, FRAT2, FSTL1, G3BP1, GCNT3, GLRX, GOLT1B, GRWD1, GSN, H2AZ1, HEATR1, HLF, HMGA2, HMGB1, HMGB3, HMGCS1,
HMMR, HPGD, HSPA8, HSPH1, IDH2, IDI1, IGFBP4, IGHM, ISG20, IVNS1ABP, JMJD6, JPT2, KHDRBS3, KPNA2, KRT14, KRT23, KRT6B, LBR, LDLR, LPAR1, LPCAT1, LRIG1, LTF, LYPLA1, MAD2L1,
MALL, MAN1A1, MAP4K4, MARCKS, MCAM, MCM3, MCM7, MELK, MFAP5, MMD, MREG, MRPL12, MRPL15, MRPS12, MTHFD2, MTUS1, MYH10, NARF, NEAT1, NME1, NMI, NOP56, NPY1R, NR1H2, NR2F2,
NXN, ORM1, PARP2, PCBD1, PCLAF, PCM1, PCNA, PID1, PLK1, PNN, PNP, POLE2, POU2AF1, PPP2R3C, PRC1, PROM1, PSMG1, PTMA, PTPN12, PTPN13, PTPRE, PTPRN2, PUF60, PXDN, RAPGEF2,
RASSF2, RBPMS, RDX, RFC3, RHEB, RHOB, RNASE1, RNASE4, RNF38, RRM2, S100A7, S100P, SAA4, SCAND1, SCD, SCEL, SCRG1, SELENBP1, SEPHS1, SERPIND1, SGCE, SLC47A1, SLC5A6, SMAD1, SMS,
SNRPB, SPTBN1, ST3GAL6, ST6GAL1, SYNCRIP, TAX1BP3, TCF7L2, TF, TGFBR2, TIMM9, TLE1, TMEM100, TMX4, TOP2A, TSPAN13, TUBA1A, TUBA4A, TUBB, TUBB2A, TUBB3, TUBB4B, TXLNA, TYMS, UBAP2, UBE2C,
UGT2B17, UQCRFS1, USP22, USP7, VCAN, VKORC1, XBP1, XPO1, YWHAE, ZFAND5, ZFAND6, ZMYM2
